EPOR
Homo sapiens, Harmonizome dataset CM4AI KOLF21J CRISPRi Gene Perturbation Atlas

erythropoietin receptor. This gene encodes the erythropoietin receptor which is a member of the cytokine receptor family. Upon erythropoietin binding, this receptor activates Jak2 tyrosine kinase which activates different intracellular pathways including: Ras/MAP kinase, phosphatidylinositol 3-kinase and STAT transcription factors. The stimulated erythropoietin receptor appears to have a role in erythroid cell survival. Defects in the erythropoietin receptor may produce erythroleukemia and familial erythrocytosis. Dysregulation of this gene may affect the growth of certain tumors. Alternate splicing results in multiple transcript variants.[provided by RefSeq, May 2010] (NCBI Entrez Gene Database, 2057)

Set type: gene perturbation
Association: gene-gene perturbation associations by differential expression of gene A following perturbation of gene B
Measurement: gene expression by RNA-seq

Increased expression (194):
TMEM71, DOK2, TNS4, GREM1, GCSAM, TMEM275, VXN, MRC1, RLN3, CELA1, AKAIN1, PPP1R14D, SMIM5, KHDC3L, DIO3, PNMA5, LY6G6F, TRPV3, AVPR2, SP7, TUBB1, SIGLEC9, HBA1, CDKN2B, S100A5,
PNOC, R3HDML, WFDC11, KRTAP5-9, GAD1, PRDM8, RTP3, OIT3, SPACA5, HMX1, HMX3, MYOZ2, SLC39A12, PRDM13, KIAA1755, BHMT2, MMRN1, PCDHB1, TEX13B, ASZ1, KL, UGT2B7, TMCO2, TTR, FOXC1,
CYLC1, SLC25A2, MYH8, DEFB108B, CCDC9B, CGB3, NFILZ, MYMK, SPATA31G1, TMEM276-ZFTRAF1, ADIG, PGLYRP2, SPATA31A6, CARD16, ASB15, NKAPL, SLFN11, GPR4, PDILT, OR5H2, GGT5, MAGEB3, FCER2, AMHR2, LRIT3,
RNF113B, ZNF257, PIWIL1, LOC124905976, ICAM2, URAD, ENDOU, SIRPD, CABP7, CABP5, TIGIT, HGFAC, RETN, OR14J1, WDFY4, C9orf57, TAGAP, LY6G6C, AQP8, OR2V2, SPATA4, TMEM207, COX7B2, DNTT, TAS2R50,
CHI3L2, CYP2A7, DHH, FBXO47, SMIM23, PTGIR, SLC6A20, ALDH6A1, PSG3, SERPINB7, TEX38, TGM4, TAS2R46, KCNK18, GCNT3, HOXA11, NLRP6, C5orf46, TRIML1, FKBP1C, SERPINB5, POTEC, ACCSL, TICAM1, PURB,
B4GALT6, ZFAND3, HAP1, CNTN6, PIKFYVE, LIAT1, SLC25A44, ANKRA2, CCNK, VBP1, VIPR2, NPNT, SOX5, FANCF, UPP1, GALC, CMTR1, PBK, EFCAB10, CIAO1, FASTKD5, TLR5, GPSM1, ADAT3, SPIN3,
GOLGA6D, CAMLG, DEFB134, TJAP1, LRRC71, ERICH6B, COLEC10, MARCKS, KIF3C, TMSB4X, MED1, AKAP8L, GDF11, OXSR1, PKD1L2, MICB, RPRD2, GRK7, LRRC26, ENTPD6, XAB2, MRTFB, EPX, P2RX3, C22orf42,
DNAAF6, DNAJC12, RNF40, MRS2, KPNA5, MORC3, RLIM, CYRIA, PDE7A, MDC1, SERTAD4, TTC27, OVOL1, FN1, FNIP1, NGLY1, JPH4, MEGF6, EXOC1

Decreased expression (109):
TMC2 INSYN1 DNAJB13 TRAF3IP3 CLNK SPTBN5 SLC4A9 SLC7A9 RHEX CBLN3 MSX1 ZG16B SCRT2 TEX101 SMYD1 VTN CALML6 STMND1 ABCA10 ADAM21 PGM5 NEUROD2 MPP4 VCX3A TRADD
GPRASP3 FAM151A MEPE DLX3 DRP2 HAO2 ASB9 GBX1 FAM240A APOC2 GOLGA8T ABCA8 CYP2D6 NLN INCA1 C21orf91 CLPSL2 ZNRD2 NPHP1 SLC35H1 LAMTOR5 IKZF2 DOCK10 ZNF846 KCNH1
SSPN RASA4B DPH5 GOLGA4 KHDC1 SSX2IP PAPPA2 MYO1C GORASP2 ANKS1B CYFIP2 TCL1B ZIC3 IRAK1BP1 ADAP1 ZAR1L CCDC92 DENND4A TREH JUNB CRACDL MCF2 ACP7 CALCRL ITIH5
RAD9B EIF2AK2 ATXN2L CNOT8 RB1CC1 CDHR2 RNF167 ELOF1 REPS1 GDI2 HSPG2 SRRM4 CGREF1 CXCL1 TRAF5 EDNRA CA8 KPNA2 IMP3 EEF1G CLSTN3 INMT CNPY4 ZNF154 VMO1
UBL4A LMNTD1 METTL16 PLB1 TBX6 SRF CASD1 NKX1-2 ZBTB37
